# ULK-101_MIA PaCa-2

Organism: Homo sapiens
Source: Harmonizome dataset Tahoe Therapeutics Tahoe 100M Perturbation Atlas
Set type: drug perturbation
Association: gene-drug perturbation associations by differential expression of gene following drug perturbation
Measurement: gene expression by RNA-seq

ULK-101 perturbation in MIA PaCa-2 cell line (Tahoe Therapeutics)

Increased expression (100):
- PSD3 (pleckstrin and Sec7 domain containing 3)
- CAPRIN2 (caprin family member 2)
- ERRFI1 (ERBB receptor feedback inhibitor 1)
- WWTR1 (WW domain containing transcription regulator 1)
- NFAT5 (nuclear factor of activated T cells 5)
- TXNRD1 (thioredoxin reductase 1)
- SLC4A7 (solute carrier family 4 member 7)
- TM4SF1 (transmembrane 4 L six family member 1)
- FMNL2 (formin like 2)
- MACF1 (microtubule actin crosslinking factor 1)
- ITGB1 (integrin subunit beta 1)
- HOMER1 (homer scaffold protein 1)
- RAB7A (RAB7A, member RAS oncogene family)
- PTPN12 (protein tyrosine phosphatase non-receptor type 12)
- CXCL8 (C-X-C motif chemokine ligand 8)
- MT2A (metallothionein 2A)
- ZSWIM6 (zinc finger SWIM-type containing 6)
- IMMP2L (inner mitochondrial membrane peptidase subunit 2)
- JMJD1C (jumonji domain containing 1C)
- ZBTB38 (zinc finger and BTB domain containing 38)
- PDE10A (phosphodiesterase 10A)
- ASAP2 (ArfGAP with SH3 domain, ankyrin repeat and PH domain 2)
- BCAR3 (BCAR3 adaptor protein, NSP family member)
- RABGEF1 (RAB guanine nucleotide exchange factor 1)
- ARHGAP5 (Rho GTPase activating protein 5)
- ZEB1 (zinc finger E-box binding homeobox 1)
- NT5E (5'-nucleotidase ecto)
- NEK10 (NIMA related kinase 10)
- BIRC3 (baculoviral IAP repeat containing 3)
- SMURF2 (SMAD specific E3 ubiquitin protein ligase 2)
- BICD1 (BICD cargo adaptor 1)
- CMIP (c-Maf inducing protein)
- SDCCAG8 (SHH signaling and ciliogenesis regulator SDCCAG8)
- RAPH1 (Ras association (RalGDS/AF-6) and pleckstrin homology domains 1)
- MCTP1 (multiple C2 and transmembrane domain containing 1)
- PHLDA1 (pleckstrin homology like domain family A member 1)
- RAP2B (RAP2B, member of RAS oncogene family)
- NAV2 (neuron navigator 2)
- RCOR1 (REST corepressor 1)
- JUN (Jun proto-oncogene, AP-1 transcription factor subunit)
- RERE (arginine-glutamic acid dipeptide repeats)
- SLC20A1 (solute carrier family 20 member 1)
- AGAP1 (ArfGAP with GTPase domain, ankyrin repeat and PH domain 1)
- HIVEP1 (HIVEP zinc finger 1)
- NHSL1 (NHS like 1)
- KMT2E (lysine methyltransferase 2E (inactive))
- NPAS2 (neuronal PAS domain protein 2)
- ATP2B4 (ATPase plasma membrane Ca2+ transporting 4)
- ASAP1 (ArfGAP with SH3 domain, ankyrin repeat and PH domain 1)
- IGF2BP3 (insulin like growth factor 2 mRNA binding protein 3)
- SPAG9 (sperm associated antigen 9)
- EMP1 (epithelial membrane protein 1)
- SDK1 (sidekick cell adhesion molecule 1)
- ZDHHC14 (zDHHC palmitoyltransferase 14)
- CSNK1A1 (casein kinase 1 alpha 1)
- FBXO11 (F-box protein 11)
- TFPI (tissue factor pathway inhibitor)
- HIVEP2 (HIVEP zinc finger 2)
- SEC24A (SEC24 homolog A, COPII component)
- USP12 (ubiquitin specific peptidase 12)
- UPP1 (uridine phosphorylase 1)
- EREG (epiregulin)
- TRIP12 (thyroid hormone receptor interactor 12)
- GBE1 (1,4-alpha-glucan branching enzyme 1)
- PYGL (glycogen phosphorylase L)
- RPS8 (ribosomal protein S8)
- ERCC1 (ERCC excision repair 1, endonuclease non-catalytic subunit)
- SGMS2 (sphingomyelin synthase 2)
- VMP1 (vacuole membrane protein 1)
- CTNNA1 (catenin alpha 1)
- THSD4 (thrombospondin type 1 domain containing 4)
- CD44 (CD44 molecule (IN blood group))
- RPS6KA3 (ribosomal protein S6 kinase A3)
- ZMIZ1 (zinc finger MIZ-type containing 1)
- VEGFC (vascular endothelial growth factor C)
- ZCCHC7 (zinc finger CCHC-type containing 7)
- FNDC3B (fibronectin type III domain containing 3B)
- RUNX1 (RUNX family transcription factor 1)
- USP9X (ubiquitin specific peptidase 9 X-linked)
- DNER (delta/notch like EGF repeat containing)
- ADARB1 (adenosine deaminase RNA specific B1)
- CDCP1 (CUB domain containing protein 1)
- BZW1 (basic leucine zipper and W2 domains 1)
- TMEM41B (transmembrane protein 41B)
- MTHFD1L (methylenetetrahydrofolate dehydrogenase (NADP+ dependent) 1 like)
- ALG13 (ALG13 UDP-N-acetylglucosaminyltransferase subunit)
- USP34 (ubiquitin specific peptidase 34)
- NPM1 (nucleophosmin 1)
- HSPA9 (heat shock protein family A (Hsp70) member 9)
- HSP90AA1 (heat shock protein 90 alpha family class A member 1)
- ANGPTL4 (angiopoietin like 4)
- HBEGF (heparin binding EGF like growth factor)
- IGF2BP2 (insulin like growth factor 2 mRNA binding protein 2)
- YWHAZ (tyrosine 3-monooxygenase/tryptophan 5-monooxygenase activation protein zeta)
- GLS2 (glutaminase 2)
- FER (FER tyrosine kinase)
- ZFAND3 (zinc finger AN1-type containing 3)
- EIF4G3 (eukaryotic translation initiation factor 4 gamma 3)
- NGLY1 (N-glycanase 1)
- SPTAN1 (spectrin alpha, non-erythrocytic 1)

Decreased expression (100):
PTMA, VIM, GAPDH, POTEF, DLG1, GPRC5A, TMSB4X, HLA-B, NUCKS1, TMSB10, FTL, ACTG1, MYOF, LDHA, TP63, ZNF292, ERO1A, IFITM1, TNS3, ADAR, WSB1, PGK1, NR2F1, SCD, TPI1,
PNISR, RPL37A, ENO2, RPL35A, KHDRBS1, RBM25, EPHA4, RNF213, OGA, IL1RAPL1, EFNA5, IFIH1, WARS1, EIF2AK2, NPEPPS, ADGRG6, MKI67, CAVIN1, SEMA3C, DPYD, H1-0, TSC22D1, TUBB, LUC7L3, FOXK1,
SMG1, SEPTIN7, ENO1, PTPRF, BRWD1, SMC4, HLA-A, ZNF217, GNPDA1, EIF1, PPP2R2A, ANP32B, CELF1, SMCHD1, DEK, CALM2, STXBP5, CENPF, SLC38A2, KDM3A, PARP14, RPL11, PIK3C2A, RPS27A, DPH6,
RPS23, SRGN, RBM39, WDR45B, RSF1, SMIM44, SRSF11, SDC4, MARCHF6, BAZ1B, CALR, RAD51B, PUM2, PAFAH1B1, XPO1, RPL31, IFIT3, CAPZA1, PTBP2, FNBP1, B2M, PRRC2C, EPB41, HMGB1, RPL13A
